GAS8
Homo sapiens, Harmonizome dataset CM4AI KOLF21J CRISPRi Gene Perturbation Atlas

growth arrest-specific 8. This gene includes 11 exons spanning 25 kb and maps to a region of chromosome 16 that is sometimes deleted in breast and prostrate cancer. The second intron contains an apparently intronless gene, C16orf3, that is transcribed in the opposite orientation. This gene is a putative tumor suppressor gene. Several transcript variants encoding different isoforms have been found for this gene. [provided by RefSeq, Oct 2013] (NCBI Entrez Gene Database, 2622)

Set type: gene perturbation
Association: gene-gene perturbation associations by differential expression of gene A following perturbation of gene B
Measurement: gene expression by RNA-seq

Increased expression (275):
LAX1, OSGIN1, RIMBP2, TBX15, PDZD9, CDKN2D, KCNJ9, PAX6, SLC30A2, ASPA, C19orf67, GPR21, GIMAP2, SOX18, DGAT2L6, TREM2, SCN2B, ENTHD1, OR8A1, SPAM1, OR51A7, PGAM4, MAGEA4, ADRB2, MGAM2,
PCDHB9, FOXA2, GIMAP4, SLC39A5, THRSP, CPLX3, ASGR2, TMC8, ATP1A4, THSD1, GRP, CYP27B1, CSNK2A3, ABCA4, HIC1, PRDM1, OR5A2, CPLX4, GALR2, RAPSN, SFTPB, GNAT3, TMEM217, OR51L1, OC90,
RFX6, ATOH7, DIO3, AVP, SLC39A12, MYO1A, FXYD3, CIMAP2, NOM1, ROPN1B, AVPR1A, DUSP8, SPRR2A, ADRB1, ASB9, TMEM190, GC, WNT16, FCMR, GATA4, PHF24, SQOR, CIMIP7, PNMA6F, SPAAR,
AKAIN1, CFAP276, MAJIN, CFAP107, SPEM2, PPP1R2C, GARIN1A, SMIM36, TTLL13, OSTN, GDF6, SAMD11, IL31RA, TUBA3D, SLC35D3, ACTL8, OR2A1, ELAVL4, USH1G, TSSK4, TMPRSS11D, RNF17, SLFN11, AGTR1, KCNG2,
ANXA10, PTH, RBM44, APOLD1, NPFF, PIWIL3, FAM186A, APOBEC1, PGC, MYH15, NPIPB9, CATSPER3, LDHAL6B, MYO7B, MAGEB17, WFDC8, ADAM7, HPX, SPINK9, HKDC1, CPA2, CLEC4G, PSKH2, ALDH3B2, FOXE3,
IFITM5, ALOXE3, TBC1D10C, ODF1, CLRN1, SPATA32, GABRD, PYHIN1, PCDHGB5, MYF5, TSNAXIP1, AKR1B15, KCNA6, DYDC1, CEBPE, KCNS1, CRYBB2, IL40, TEKT2, GSTA1, SLC6A20, ATP10B, BCL2L15, PSG8, LOXHD1,
ALDH3A1, NXF2B, GFY, GPR150, GPR149, GOLGA8H, DMRT1, DMRT2, ZC3H12D, CHI3L2, CYP26B1, RGCC, ZCCHC12, PDZRN4, KLK7, SPATA9, TBX1, CHIT1, SPEF1, VSTM1, CRYBA1, GFI1B, GRAP2, WFDC11, OR51I2,
FGF16, GPRC5A, KRTAP13-4, MMP12, OR56B1, PF4V1, GREM1, TGM6, AQP1, TRPM5, A1CF, PTCRA, ANKRD2, LANCL3, PXT1, HCAR2, AREG, PRAME, AMPD1, ALOX5AP, ISLR2, CD34, C5AR2, OR51F2, PASD1,
FOXP3, POTEF, AOC1, ASCL5, ARHGEF16, BLACAT1, DNM3, ELAC2, TBC1D16, TP53, GABRA2, FCSK, C14orf93, UBR2, KLHL17, AHCYL1, TIMM10B, MAGED1, RASD2, CSMD3, ACSL5, DPRX, ABL1, PCDHGA12, BORCS6,
PITX3, EBF4, OVCH2, TAF1D, LZTS2, AMZ1, TZMP1, RER1, LRRC34, TRA2B, KCNJ12, RFTN2, BLOC1S5, ZNF816, NCOR2, TRIM38, FKBP14, MCM2, MED26, SSTR2, GNAS, H3C10, PCLO, NUS1, YIPF6,
TTC33, XRCC1, DPH2, UBE2H, KLHDC8B, ACYP1, TAS2R20, GOLGA8B, ELOVL4, PMPCA, NOP16, SCAF8, CTSA, TAF1A, SMARCA5, CHCHD1, VPS52, MAGT1, ZNF205, UQCC5, IQGAP3, MRPL55, TDRP, FRMD3, TIGD5

Decreased expression (108):
CES3, C4orf50, OXTR, FAM194C, SPATA20, HIPK3, SLC1A2, TMEM184A, ZNF485, KRT86, MST1R, EIF3CL, MAPK13, ABHD1, IL16, GSTM3, TOMM20L, TBX22, FAM3D, NTRK1, CFAP144, BTN3A1, CD7, TXLNB, PARP3,
SAMD10, NPIPB8, JUNB, EGFL6, SPINK1, TUBGCP6, DDIT4, CHCT1, TGFB1I1, SERPINI2, CCDC163, USP35, VWF, IFI35, COL9A2, C17orf114, LDLRAD2, TSPAN16, LIPT2-AS1, ZNF304, TDRD10, RTL8C, SLC7A14, CLC, SV2C,
LHFPL3, GET4, RORC, GAL3ST4, CCDC160, WWC1, ELMO1, EPHX4, VENTX, PPEF1, ABCA2, ABI3, SMAD1, ZNF615, RNF175, PAH, CNGA4, XG, RTTN, IRAK1, IER3, TAF1C, SLC5A10, ANAPC5, DAB2,
CD151, USP2, MAPRE1, CSNK1A1, KIF23, AUNIP, GUCA1B, EPB41L4A, MAP7, SCAMP3, RET, MTNR1A, NUCB2, PGP, SGK3, CDX4, DNAJC7, RSRC2, HSH2D, SLC12A5, MOB1B, CYGB, MLF2, SIPA1, SMOC2,
GPATCH3, ADGRE2, PSMA3, LPCAT3, ZSWIM6, DPP3, COA1, PLEKHH3
